Gene list: LJP008 HA1E 24H-PD-0325901-3.33
Species: Homo sapiens
Database: Enrichr library LINCS L1000 Chem Pert
Set type: genes differentially expressed after treatment with a drug or compound
Resource: https://clue.io/

Up-regulated or higher (70):
ABAT, APOD, BAMBI, BIRC3, CA2, CALB1, CFLAR, COCH, CPE, CXCL10, DDIT4, DDX60, DEFB1, EGF, FGFR2, FHL1, FRY, GBP1, GPC1, GPNMB, GRB10, HERC5, HERC6, HLA-B, HSD17B11,
ICAM1, IFI27, IFI6, IFIH1, IFIT1, IFIT2, IFIT3, IFITM1, IL32, IRF7, IRF9, ISG15, LAMP3, MAOB, MATN2, MEIS2, MN1, MSMB, MTARC2, MX1, NFKBIA, NIBAN1, NMU, NUPR1, OAS1,
OAS3, OASL, PCP4, PDCD4, PKIG, RAB11FIP1, REEP1, RSAD2, SFTPB, SLC1A4, SLPI, SPINK1, STAT1, TACSTD2, TAP1, TNFSF10, TNIK, TPD52L1, VDAC1, XAF1

Down-regulated or lower (58):
CYTL1, ELK3, CXCL14, TGFBI, AGTR1, MMD, FABP4, GNG11, PDGFRA, PDLIM1, ITGAE, FOSL1, TM4SF1, EGR1, EDNRA, GLRX, NET1, ITGA6, GSAP, RPIA, MAB21L2, HPCAL1, SOX9, DUSP6, LPAR1,
TMEM100, CLGN, TGFBR2, STX1A, SHC1, ALDH1A3, FJX1, ITGB5, GTF3A, CCND1, TRPA1, DDX3Y, DKK1, PLTP, ACOX2, KRT81, SLC16A3, RPS4Y1, NT5E, TSPAN4, TIMP4, MAP7, SPRY2, QDPR, AKR1C3,
CYP26B1, MTHFD1, PLAU, CXCL1, HMGA2, CXCL5, GZMA, SRPX2
